BD-60-DR81_0.1uM
Homo sapiens, Harmonizome dataset NIBR DRUG-seq U2OS MoA Box Gene Expression Profiles

Dose=0.1uM, KDM5A inhibitor targeting KDM5A (Novartis)

Set type: drug perturbation
Association: gene-drug perturbation associations by differential expression of gene following drug perturbation
Measurement: gene expression by RNA-seq

Increased expression (164):
HSPB1, COX8A, SNRPB, KRT17, TIMP1, NDUFB10, RPS15, LGALS1, FAM50A, RPL18, POLR2I, HSD17B10, LSM7, NDUFA11, C12orf57, EIF6, YIF1A, UBB, MYL6, NAT14, BAG6, TPM2, HMGA1, C19orf33, RPL8,
RPS5, EXOC3, LMNA, GADD45GIP1, GAPDH, PHPT1, EIF3G, TBCB, RPS9, TIMM44, BCAR1, HSPBP1, SEC61A1, POLR2F, UPP1, S100A9, BOP1, ECI1, EIF5AL1, RPL28, SNX8, MVD, RPL37A, NDUFB7, CENPM,
CDC20, MFSD2B, ADRM1, SCAMP3, CCNI, PGP, CLU, LOC112694756, TAGLN, PTOV1, TIMM17B, UBXN1, PRPF19, INTS11, CTU1, PQBP1, RPS26, ARL2, BLVRB, RABAC1, APRT, PPP1R9B, PSMC3, THOC6, P4HB,
PLEC, PARK7, TMEM115, ZNF593, UBA1, POLR2E, AP2S1, PSMD3, MRPL14, RPS3, PAXX, CCDC171, PRDX2, GUK1, ATOX1, MRPL12, NDUFA13, FIBP, FAAP20, COPE, PPDPF, CST3, PHGDH, GSDMD, MSRB1,
ZNRD2, CYBC1, NECTIN2, COX5B, NUDT1, AURKAIP1, CIB1, SELENOM, FSD1, TUFM, METTL26, FXYD5, ASPSCR1, SCO2, RBM42, TOMM40, CINP, ELOB, METRN, SCAND1, NOC4L, CALR, GPS1, CD151, SIGIRR,
LINC02762, BOK, MVP, ASL, OXLD1, S100A6, CTSD, TWF2, MZT2B, SNRPA, PSMB6, TMEM9, PAF1, INTS1, GRK6, ACOD1, NHP2, SRMS, MRPL41, PAFAH1B3, FES, PSMD8, ATP5F1D, TUBA3C, B9D2,
PCSK1N, FUS, PIGT, PRADC1, DYNLRB1, HOMER3, MDK, IFITM3, MRPL54, MYL9, C19orf53, CD320, SSNA1, CIAO2B

Decreased expression (182):
SEC62, TMED10, COA4, TMEM123, CEP55, EID1, BECN1, RPL9, ARPP19, TUBD1, EIF4E, PELO, IL31RA, NCBP1, B2M, SERBP1, PPP1CC, PHTF2, RLIM, PCLO, MAP2K1, PDE12, RPS20, RTRAF, SLC25A13,
HENMT1, MAPK14, METTL4, PPA1, RPS3A, MRPS6, NDUFB5, ORC4, INIP, RAB18, MRPL33, ZNF695, RBBP6, WDHD1, MPC1, TENT4A, ANKRD40, HJURP, CCNG1, MCM10, DNAJC3, GABARAPL2, SEPTIN7, COX6C, RNF11,
HNRNPLL, RPS24, RPL17-C18orf32, TMED2, URI1, HIF1A, PCNT, RFC5, SRSF8, NOAZFP, YY1, RBM18, ACBD5, DONSON, PRKDC, ESD, TRAPPC11, CAMK2D, MAN1A2, RBBP8, ABHD17C, COA1, COQ10A, HMGN3, MED12,
C14orf119, GPRASP2, FBXO9, REPS1, MIER1, ARMH3, RAD21, RPS13, BEST1, FOCAD, SLC25A5, USP34, PIK3R3, IMMP1L, PERP, ASPM, WDFY1, TIMM17A, MRPL15, OLA1, ZC2HC1A, PLK4, FUBP3, ARHGAP5, GATAD2A,
FAM156B, TAF9, ANP32B, HDAC2, CAMK2N1, OSTC, WTAP, PLAA, DPY30, FUT8, PPIC, VMP1, RASSF2, PAPSS1, ZC3H15, SRFBP1, CHMP2B, TFG, ASCC3, RAVER2, ABCC4, SARAF, SNRPD2, MND1, SRP19,
LUC7L2, NSA2, COX17, IL15, SHROOM3, HDHD2, NFKBIA, UQCRFS1, GTF2H5, FOXO3, LBR, CDKN3, TIMM23, GLO1, VIM, STX3, ANXA7, RPS23, ATP6V1G1, TBPL1, PREPL, LSM5, CFDP1, ZMIZ2, DDIAS,
ING3, PCID2, SRP72, CSTF3, PCLAF, MTHFD2, MAPRE1, CBX4, TSNAX, CYB5A, LDHB, AKT3, STRBP, TTC39A, CNN3, HNRNPH3, SEC23IP, RPS27A, KCTD10, ATPAF1, RNF144A, KIF23, C1orf174, RCAN3, FYTTD1,
B3GALNT1, DDX1, TRIAP1, LIF, CMSS1, USP32, PDCD2
